Set: CRCGN009_HEPG2_24H:A05
Species: Homo sapiens
Database: Harmonizome dataset Carcinogenome Chemical Perturbation Carcinogenicity Signatures
Description: DMSO perturbation at 24 h in HEPG2 (Carcinogenome)
Set type: small molecule perturbation
Association: gene-small molecule perturbation associations by differential expression of gene following small molecule perturbation
Measurement: gene expression by L1000 assay

Increased expression (28):
- ABCC5 (ATP binding cassette subfamily C member 5)
- MAP7 (microtubule associated protein 7)
- CLPX (caseinolytic mitochondrial matrix peptidase chaperone subunit X)
- CIAO3 (cytosolic iron-sulfur assembly component 3)
- LPAR2 (lysophosphatidic acid receptor 2)
- MICALL1 (MICAL like 1)
- MAP3K4 (mitogen-activated protein kinase kinase kinase 4)
- NFIL3 (nuclear factor, interleukin 3 regulated)
- RFNG (RFNG O-fucosylpeptide 3-beta-N-acetylglucosaminyltransferase)
- GATA3 (GATA binding protein 3)
- SRC (SRC proto-oncogene, non-receptor tyrosine kinase)
- GPATCH8 (G-patch domain containing 8)
- SMARCD2 (SWI/SNF related BAF chromatin remodeling complex subunit D2)
- CD40 (CD40 molecule)
- LSR (lipolysis stimulated lipoprotein receptor)
- PLSCR1 (phospholipid scramblase 1)
- DCUN1D4 (defective in cullin neddylation 1 domain containing 4)
- KDM5A (lysine demethylase 5A)
- GPER1 (G protein-coupled estrogen receptor 1)
- GDPD5 (glycerophosphodiester phosphodiesterase domain containing 5)
- RPS6KA1 (ribosomal protein S6 kinase A1)
- JADE2 (jade family PHD finger 2)
- NT5DC2 (5'-nucleotidase domain containing 2)
- HLA-DMA (major histocompatibility complex, class II, DM alpha)
- GABARAPL2 (GABA type A receptor associated protein like 2)
- IL36G (interleukin 36 gamma)
- STAP2 (signal transducing adaptor family member 2)
- BLMH (bleomycin hydrolase)

Decreased expression (23):
FAIM LDHD HERPUD1 GNAS IDH1 ST6GALNAC2 PEG10 PTPRK YME1L1 DHRS7 CCNB2 ADI1 TRIB3 RFC2 NVL HMG20B PCNA UBE3C SLC7A5 HDAC9 CCNH CITED1 CRELD2
